Set: Genes Up-Regulated In Influence Of REST Knock Down On Expression In HdhQ109 HD Mice GSE42107
Species: Homo sapiens
Database: Enrichr library HDSigDB Human 2021
Study: GSE42107
Set type: gene signatures collected for Huntington's disease research
Resource: https://www.hdinhd.org/

Genes (59):
- ACVRL1 (activin A receptor like type 1)
- AGXT (alanine--glyoxylate aminotransferase)
- BCKDK (branched chain keto acid dehydrogenase kinase)
- BORCS5 (BLOC-1 related complex subunit 5)
- CCL28 (C-C motif chemokine ligand 28)
- CDH18 (cadherin 18)
- CES1 (carboxylesterase 1)
- CES1P1 (carboxylesterase 1 pseudogene 1)
- CRHR1 (corticotropin releasing hormone receptor 1)
- CTBP2 (C-terminal binding protein 2)
- DCK (deoxycytidine kinase)
- DDRGK1 (DDRGK domain containing 1)
- DIDO1 (death inducer-obliterator 1)
- DLGAP2 (DLG associated protein 2)
- DOCK4 (dedicator of cytokinesis 4)
- EPS8L1 (EPS8 signaling adaptor L1)
- ESCO1 (establishment of sister chromatid cohesion N-acetyltransferase 1)
- FAM110A (family with sequence similarity 110 member A)
- HELZ (helicase with zinc finger)
- HMGCS2 (3-hydroxy-3-methylglutaryl-CoA synthase 2)
- ITM2A (integral membrane protein 2A)
- KDM4A (lysine demethylase 4A)
- KIF22 (kinesin family member 22)
- LINC02210-CRHR1 (LINC02210-CRHR1 readthrough)
- LRCH2 (leucine rich repeats and calponin homology domain containing 2)
- MYL12A (myosin light chain 12A)
- MYL12B (myosin light chain 12B)
- NEMP2 (nuclear envelope integral membrane protein 2)
- NEU4 (neuraminidase 4)
- NFIC (nuclear factor I C)
- NRXN3 (neurexin 3)
- NSL1 (NSL1 component of MIS12 kinetochore complex)
- OR2AK2 (olfactory receptor family 2 subfamily AK member 2)
- OXGR1 (oxoglutarate receptor 1)
- PCDH8 (protocadherin 8)
- PCDHA6 (protocadherin alpha 6)
- PCDHA8 (protocadherin alpha 8)
- PDCL2 (phosducin like 2)
- PELI3 (pellino E3 ubiquitin protein ligase family member 3)
- PIGC (phosphatidylinositol glycan anchor biosynthesis class C)
- PLD5 (phospholipase D family member 5)
- PPP2R3B (protein phosphatase 2 regulatory subunit B''beta)
- PTP4A3 (protein tyrosine phosphatase 4A3)
- RBBP8NL (RBBP8 N-terminal like)
- RCC2 (regulator of chromosome condensation 2)
- RHOJ (ras homolog family member J)
- RPPH1 (ribonuclease P RNA component H1)
- SAP18 (Sin3A associated protein 18)
- SPIB (Spi-B transcription factor)
- STXBP5L (syntaxin binding protein 5L)
- SYNGAP1 (synaptic Ras GTPase activating protein 1)
- TAAR7P (trace amine associated receptor 7, pseudogene)
- TBCCD1 (TBCC domain containing 1)
- THOP1 (thimet oligopeptidase 1)
- TUBB2A (tubulin beta 2A class IIa)
- TUBB2B (tubulin beta 2B class IIb)
- TXNDC15 (thioredoxin domain containing 15)
- VGLL4 (vestigial like family member 4)
- XTBD1 (XRN2 binding domain containing 1)
